Organism: Mus musculus
Source: Enrichr library HDSigDB Mouse 2021
Set type: gene signatures collected for Huntington's disease research
Resource: https://www.hdinhd.org/

Genes (44):
- Ankrd28 (ankyrin repeat domain 28)
- Aqp4 (aquaporin 4)
- Atp10b (ATPase, class V, type 10B)
- Cadm2 (cell adhesion molecule 2)
- Ccdc120 (coiled-coil domain containing 120)
- Cfap206 (cilia and flagella associated protein 206)
- Chgb (chromogranin B)
- Cntnap2 (contactin associated protein-like 2)
- Col24a1 (collagen, type XXIV, alpha 1)
- Cox5a (cytochrome c oxidase subunit 5A)
- Cplx1 (complexin 1)
- Dmrta1 (doublesex and mab-3 related transcription factor like family A1)
- Dut (deoxyuridine triphosphatase)
- Fam3d (FAM3 metabolism regulating signaling molecule D)
- Fbxl13 (F-box and leucine-rich repeat protein 13)
- Frk (fyn-related kinase)
- Gast (gastrin)
- Gjb1 (gap junction protein, beta 1)
- Gjc2 (gap junction protein, gamma 2)
- Gpr15 (G protein-coupled receptor 15)
- Grin2c (glutamate receptor, ionotropic, NMDA2C (epsilon 3))
- H3c13 (H3 clustered histone 13)
- Ifit2 (interferon-induced protein with tetratricopeptide repeats 2)
- Ifne (interferon epsilon)
- Larp6 (La ribonucleoprotein 6, translational regulator)
- Map7d2 (MAP7 domain containing 2)
- Muc5ac (mucin 5, subtypes A and C, tracheobronchial/gastric)
- Neto2 (neuropilin (NRP) and tolloid (TLL)-like 2)
- Orm1 (orosomucoid 1)
- Pcdhb7 (protocadherin beta 7)
- Pcsk6 (proprotein convertase subtilisin/kexin type 6)
- Ppp1r1c (protein phosphatase 1, regulatory inhibitor subunit 1C)
- Prnd (prion like protein doppel)
- Ro60 (Ro60, Y RNA binding protein)
- Samd3 (sterile alpha motif domain containing 3)
- Scg3 (secretogranin III)
- Scn1a (sodium channel, voltage-gated, type I, alpha)
- Slc38a3 (solute carrier family 38, member 3)
- Snorc (secondary ossification center associated regulator of chondrocyte maturation)
- Tcf23 (transcription factor 23)
- Tgm5 (transglutaminase 5)
- Tigd4 (tigger transposable element derived 4)
- Trim55 (tripartite motif-containing 55)
- Unc80 (unc-80, NALCN activator)

Set: Up-regulated Genes In Blood From The 75 Wk MJD84.2 Mice GSE108069
Study: GSE108069
